# FOXM1 KD HUMAN GSE55204 CREEDSID GENE 1369 UP

Organism: Homo sapiens
Source: ChEA3 benchmark signatures
Content: genes that go up after a single transcription factor is knocked out, knocked down or overexpressed (GEO study)

Genes (220):
IFI6 NQO1 ERH PFDN5 FTH1P5 SEMA4C MT1H IFI27 ATP5MG RPS19 NMI PSMB10 MYL12B GPNMB ZNF160 PITPNB SNRPD3 SEC61G DAZAP2 NPIPB5 HSPA5 HLA-B RABAC1 SFN HLA-E
HSPB1 RPS23 GGCT HUWE1 QPCT ATP5F1E RPL34 TAP1 PRDX1 TXN IRF9 BST2 COX6A1 TMEM258 NEDD8 RPL17 COX6C KYNU MT2A RPS20 CEBPB MYL12A HSPA1A SAT1 RTN4
GRN AGR2 HLA-G TPD52L1 PNN TFRC EIF4A2 TALDO1 MAPK6 CHPT1 AKR1C2 EIF1 STAT1 DDX60 CDH1 NFKBIA RPS3A UBE2E1 ADAR MT1X NDUFV2 CSTA RCN2 RAD23B B2M
TOB1 NOTCH2NLA SKP1 CSTB HLA-F IFITM2 LIPA ARPC3 ISG15 RPL23A ATP1A1 S100P FUT8 SSR2 IFITM3 EVL EIF2AK2 H3P6 SSR4 FXYD3 UBB TPT1 OAS1 PRR11 EIF3E
NDUFA1 RPL38 TBC1D9 SP110 PLSCR1 ATP1B1 RPL36A H2AC19 CTBP2 TDRD7 IFITM1 DCTN6 LAP3 TRMT112 NPTN HLA-A TXNIP RPL30 RPS27 VAMP8 LDHA CXCL8 PSMA3 UBL3 NUCB2
AKR1C1 XBP1 RPS18 IFIT3 IFIH1 ATXN7L3B CKAP4 RPS4X PDCD4 SERPINA3 TMSB4X MT1F ACTG1 MZT2A POLR1D ALDOA SPINT2 HLA-C TFF1 RIGI SEC61B IFIT1 H2BC12 COX7B HERC6
ALG5 PSME2 GALNT6 TCEAL4 DDX5 ZMYND8 RPL41 EEF1A1P9 PSME1 MYD88 SEC11A H3-3B ATP5ME PSMB2 DNAJA1 UBE2L6 IFIT5 CFL1 EEF1A1 RPL35 TMED9 PDIA3 RAC1 IFI44L RPS29
SLC39A6 HMGN3 LPCAT1 MT1HL1 RPL12 MGST3 DNAJC12 VTI1B AP3S1 CD24 TBCA PPIB RPL39 MOAP1 TMSB10 FTH1 SSBP2 PPIA SDC4 JTB RPL36AL RPS24 INSIG2 RPL32 IER3
CLIC1 CLDN7 LRRFIP1 MYL6 PPT1 CAP1 SUMO2 CNBP ATOX1 PRR13 LGALS3BP RPS27A ASS1 CD9 HIF1A SOD1 PHF11 LAPTM4A MORF4L1 OAS3
